Organism: Homo sapiens
Source: LncRNA2Target, expression changes after lncRNA knockdown or overexpression

Genes that go up (437):
DGKI CTD-2228K2.1 RP11-752D24.3 CTB-85P21.1 ESR1 CTB-96E2.7 ENSG00000262304.1:SHPK CDC42EP5 RP5-1053E7.3 CTB-17P3.4 AC005594.3 CTD-3032H12.2 SATB2-AS1 NMD3P1 AC016738.4 RPL21P71 SNCB RP11-503E24.2 CFL1P4 LIPF CTC-487M23.8 RP4-738P11.3 RASA4B MIR4502 PRMT8
APBA1 RP11-310A13.2 RPS3AP12 RP11-324O2.3 RPL4P1 AC006116.1 ACBD3-AS1 ABITRAMP1 PKMP4 RP11-641C17.2 CTD-2008P7.5 RNU6-36P RP11-269F20.1 RAET1G PDE6A AC005042.2 PLS3 AC018442.1 MAGEB6 TNN AC073321.4 DNAH7 PPM1H MIR4721 RP3-508I15.18
HABP2 CTD-2616J11.4 RP11-1415C14.3 EPHB2 EEF1B2P4 CTD-2026C7.1 EZR-AS1 AL590762.11 PEAR1 PLCD4 RP11-323J4.1 AC073465.3 GPATCH11P1 RP11-313P22.1 NRSN2 RP11-34A14.3 RP11-107K17.2 COX11P1 RNF19B RP11-465B22.3 OR2B8 RP11-885B4.1 WDR91 RPS3AP4 CTD-2325P2.2
AC073410.1 RP11-173A16.2 RP11-769O8.3 RP11-416L21.1 RPL39P36 SNORA7B RP11-551G24.2 GAPDHP51 RP11-801F7.1 RP11-54C4.2 SMCR5 TOX4P1 RPS3AP22 RP11-989E6.2 RP11-968A15.8 EPHA3 AKAP19 RPS4XP14 NEURL1 ZNF333 CTD-2369P2.8 F13B DNAAF19 PPP1R11P2 LINC01711
RP11-547D23.1 AC016722.4 RN7SL648P RP11-752G15.4 RNY4P36 STK24-AS1 HSPA8P6 RP11-413E6.1 RPS27P25 RP11-214O14.1 RP11-212D19.4 RP3-343K2.4 FDPSP4 ARAP1-AS2 NBPF11 CACNA1C IMPA1P1 EDN1 SELENOM ENSG00000238401.1:snoU13 RP11-792A8.1 RSL24D1P1 RP11-528A10.2 RP11-382D8.5 ANKRD44-IT1
RP11-407N17.5 OR52H1 RP11-15I11.2 ZDHHC11B SNORA68B HMGN1P12 SLC25A30-AS1 RP11-8L18.3 RP11-613F22.8 AC012513.4 EML6 MMP9 AC006547.15 AKR7A2P1 C17orf107 OIT3 HMGB1P7 HDGFP1 RN7SL67P RNU6-828P RLN2 ARHGAP8 AC114752.2 CTD-2311M21.2 CTB-180A7.6
SHLD2P2 AC104843.3 OR7E29P HEY1 CTD-2311A18.1 RP11-116N8.1 RP4-597J3.1 FRAS1 MIR634 CACNA1B RP11-169K17.3 SLC25A6P4 RP11-566F5.1 RP11-973N13.2 LINC00390 RP1-232L24.2 EIF4A1P1 PCNAP4 THSD4 SLC5A8 SRSF10P1 RP5-867C24.4 HSPA8P18 KCNK4 KAZN
AC010329.1 PPIAL4G STRC RP11-548P2.2 AC034193.7 RBMS3 H3P6 PLP1 MRAP RN7SL316P PLXNA3 CGNL1 KBTBD13 EVA1C IGHV4-39 KCNE2 MISFA AP005273.1 RP11-214O1.2 FNDC7 RPL39P38 MPP4 RP11-299P2.1 EFCAB12 RP11-488C13.1
C1orf210 RP11-206L10.10 OXCT2P1 FLJ00273 AC092798.2 NRN1L RP11-571F15.2 RP11-349N19.2 RP11-449P15.2 VPS26AP1 CTB-79E8.3 RPL9P2 SCARNA18 BACH1-IT3 ABLIM2 AC004466.1 GTF2IP1 AL353805.1 EPPK1 RP11-296K13.4 AL139139.1 RP11-556O9.3 SMAD9 AC004854.5 NPM1P33
LINC01187 UBE2L5 RP11-516A11.3 AGGF1P1 NHSL3 RP11-478B9.2 RP11-33B1.3 APLP2 HMGN1P20 AC015849.14 RN7SL680P RP4-612B18.1 TGFB1 RPS3AP39 PHF5AP1 CTD-2062F14.2 FCF1P6 RP11-478C6.4 RP11-813I20.2 TRBV30 RP11-144N1.4 RP11-841C19.1 OR4D1 SGK3 SNAP23P1
RP11-380O24.1 RPL17P43 XTBD1P1 HNRNPA1P37 AC005253.4 XPO6P1 FTH1P21 CNGA1 RP11-57C13.5 RNU7-170P ANKRD35 CTD-2619J13.9 TRPV6 FRMD7 RPS18P1 RP11-141C7.3 AC079767.3 RP11-285G1.2 TMEM151B RNU6ATAC4P AC138035.2 RN7SL378P AP000662.9 RP11-4K3__A.3 RP11-697N18.1
CACNA1G CAPRIN2 AC027228.1 AC015971.2 CCIN RPL5P25 AL136303.1 RP11-81K2.1 DUOXA1 RP11-1035H13.2 CBX1P3 CH25H AC079248.1 RP11-138E2.1 RP11-571M6.1 RCC2P4 RNY1P11 RP11-794G24.1 BMPER RPS6KA2-IT1 TP53AIP1 BMPR1AP2 ANKS1B CTD-2366F13.2 AC093698.2
RP11-316O14.1 RP11-661A12.9 RP3-486I3.4 RP11-34E5.4 LINC01068 RPL21P13 CTD-3236F5.1 GPD1 ZFYVE28 UBBP2 CA13 RPL7AP14 ADAM15 EEF1GP8 RPL35AP26 CTD-2158P22.4 RP5-849H19.2 HMGN2P32 MIR4690 BORCS8-MEF2B RNU6-892P RP11-344L21.1 GNLY RP11-288D15.1 MTX3
CTD-2140B24.6 RP11-513D4.2 PLAT RPL8P2 RNU6-444P RP11-215A21.2 AC068657.2 RPSAP63 CCDC13 PDE2A HIPK4 CTA-125H2.2 TPRKBP1 MTRNR2L10 RNU6-196P AC114730.5 RPL36AP21 STXBP5-AS1 CTD-2002J20.1 RP11-308D16.2 AHCYP4 AK4P4 MYL6P2 AC005789.9 SNORD116-2
PEX11G BCAS4 LL0XNC01-221F2.2 RP13-16H11.5 AC012442.6 RP11-807E13.3 CDH15 RP11-535A19.2 RP11-484K9.4 ZNF209P RP11-834C11.3 HRH3 OR7E115P HMGN1P8 AC079807.4 RP1-140K8.2 CTD-2515C13.1 RP11-195E2.4 RP11-467J12.1 RP11-502I4.3 RP11-661A12.12 CNOT6LP1 ROGDI TCF7L1 RPA2P3
HMGN2P41 RNU6-890P AC007383.6 AC009495.4 RP11-7G12.1 RP11-500G22.2 RP11-373N22.3 THAP12P2 CTD-2313D3.1 TACC2 RTL8B AC003087.4 RP1-140C12.2 HMGN2P13 KB-1043D8.6 TRBV7-5 HUNK PSMC1P12 RP11-805L22.3 RP11-1100L3.7 C2orf66 SNED1 PRKAA2 SIM1 COL25A1
AC093106.5 RP11-656D10.3 RP11-553A10.1 RP11-390D11.2 AC087294.2 CDC27P2 AC009228.1 OR9A2 REPS2 EEF1B2P2 TGILR RP11-426M1.2 RP4-777O23.2 FAM85B RP11-154H23.3 NMNAT2 RP11-155O18.6 RP11-318G8.2 PRSS8 RP11-635N19.2 SETP21 RP11-1099M24.8 AC016722.1 CTD-3162L10.1 RP11-216N21.2
RP11-981P6.1 RP11-507K13.4 RP3-450M14.1 AC144449.1 SLC2A7 RP11-244K5.8 RP4-545C24.5 RP11-494H4.3 AC079742.4 OSTCP1 TRPS1 ENSG00000251374.1:RPS23P5

Genes that go down (1332):
A2M-AS1, ABCA1, ABCA13, ABT1P1, AC000111.3, AC000111.4, AC002310.10, AC002368.4, AC002550.5, AC002553.4, AC004381.7, AC004980.10, AC005037.4, AC005042.4, AC005077.8, AC005336.4, AC005534.6, AC005624.2, AC006042.6, AC006116.13, AC006129.1, AC006372.6, AC006449.1, AC006960.5, AC007014.1,
AC007163.6, AC007365.4, AC007431.1, AC007566.11, AC008132.13, AC008269.2, AC008427.2, AC008440.5, AC008746.10, AC008964.1, AC009506.1, AC009961.5, AC010761.9, AC011648.1, AC011738.4, AC012360.6, AC012456.4, AC012499.1, AC013474.4, AC013733.5, AC015849.12, AC016697.6, AC016700.3, AC017035.2, AC017079.4,
AC018445.1, AC018641.7, AC019117.2, AC020743.2, AC020743.3, AC025627.9, AC026954.6, AC051649.6, AC064875.2, AC068057.2, AC068831.15, AC069277.2, AC073069.2, AC073135.3, AC073150.6, AC073869.20, AC074367.1, AC079612.2, AC079834.1, AC080037.1, AC083867.4, AC083899.1, AC083949.1, AC087793.1, AC090206.1,
AC091814.3, AC093484.4, AC093495.4, AC093673.5, AC096579.7, AC097382.5, AC097495.2, AC097713.2, AC097713.3, AC098831.4, AC099339.1, AC099684.1, AC102953.6, AC103563.9, AC103564.7, AC104058.1, AC104634.3, AC106875.1, AC107081.5, AC108004.3, AC108479.2, AC109631.1, AC110619.2, AC112721.2, AC114730.2,
AC128709.3, AC132807.1, AC133633.2, AC136932.2, AC139530.1, ACER1, ACKR4, ACOT11, ACOT4, ACTC1, ACY3, ADAM21P1, ADARB2, ADGRG3, ADH5P3, ADHFE1, ADIG, ADM2, ADORA3, ADPGK-AS1, ADPRH, AE000661.50, AF064858.7, AF127936.3, AF127936.5,
AF165138.7, AF228730.1, AGBL5-IT1, AHI1-DT, AHSG, AHSP, AK4, AL022237.3, AL133245.2, AL160275.1, AL161772.1, AL161784.1, AL358813.2, AL450307.1, AL590452.1, AL590483.1, AL592164.1, AL596137.1, ALG1L8P, ALKAL1, ALS2CL, ANKRD1, ANKRD2, ANKRD20A9P, ANKRD55,
ANO7L1, ANP32CP, ANTXR2, AOX3P, AP000330.8, AP000345.4, AP000487.6, AP000569.9, AP000593.5, AP001043.1, AP001044.2, AP001056.1, AP001063.1, AP002381.2, AP003774.4, APBB1IP, APOBEC4, ARHGAP22, ARHGAP30, ARHGEF25, ARHGEF26, ARHGEF33, ARHGEF6, ARL5AP2, ARL5C,
ART3, AS3MT, ASB4, ASS1P6, ATP12A, ATP2C2-AS1, ATP5MC2P1, ATP5PBP1, ATP6V1G3, B3GNT5, B3GNT6, B3GNT8, B4GALNT4, BAALC, BATF3, BCAR4, BCL3, BCL6B, BCRP1, BFSP1, BFSP2-AS1, BIN1, BIN2, BLNK, BRD7P3,
BTF3P6, C10orf53, C14orf39, C16orf89, C1orf220, C1QTNF2, C3AR1, C3orf52, C3orf86P, C4B, CACNA1F, CACNA1H, CACNA1I, CALHM1, CAMK2N1, CAND2, CAPN11, CAPN12, CAPN15, CAPN3, CAPN8, CASQ2, CATSPERB, CBLC, CBX3P3,
CCDC33, CCDC50, CCDC9B, CCL28, CCL3, CCR12P, CCR2, CCR3, CCT7P1, CCT8L1P, CD101, CD180, CD19, CD1E, CD200, CD244, CD80, CDCP2, CDKL4, CELSR1, CEP164P1, CERKL, CES4A, CFAP161, CFAP44-AS1,
CFAP52, CFTR, CHRNA1, CHRNA2, CIAO2AP2, CIMIP5, CKM, CLDN16, CLDN7, CLEC12B, CLEC3B, COL23A1, COL9A2, COX7BP1, CPA6, CPM, CPXM1, CRB2, CREG2, CRIP3, CRIPTO, CRTAM, CRYBG1, CSF1, CSNK1A1L,
CST5, CTA-150C2.13, CTA-256D12.11, CTAGE11P, CTB-113I20.1, CTB-11I22.1, CTB-11I22.2, CTB-158E9.2, CTB-186G2.1, CTB-35F21.1, CTB-46B19.1, CTB-58E17.9, CTC-378H22.2, CTC-435M10.6, CTC-441N14.4, CTC-444N24.13, CTC-461F20.1, CTC-508F8.1, CTC-563A5.4, CTC-661I16.1, CTD-2008P7.6, CTD-2012K14.4, CTD-2019O4.1, CTD-2027G2.1, CTD-2081C10.7,
CTD-2083E4.7, CTD-2102P23.1, CTD-2210P24.4, CTD-2265O21.7, CTD-2284J15.1, CTD-2292P10.2, CTD-2301A4.3, CTD-2323K18.1, CTD-2339F6.1, CTD-2509G16.2, CTD-2517M22.17, CTD-2521M24.8, CTD-2542L18.1, CTD-2547L16.3, CTD-2555O16.3, CTD-2561B21.3, CTD-2568A17.8, CTD-2583A14.8, CTD-2616J11.11, CTD-2631K10.1, CTD-3037G24.3, CTD-3037G24.4, CTD-3064H18.4, CTD-3096M3.1, CTD-3137H5.1,
CTD-3148I10.15, CTD-3193K9.1, CTD-3193K9.3, CTD-3214H19.4, CTD-3233P19.8, CTGLF8P, CTRL, CTTNBP2, CTXN2, CUX2, CYB5A, CYBB, CYMP, CYP19A1, CYP1A1, CYP2C19, CYP2S1, CYP4A22-AS1, CYP4F22, CYP4X1, DAAM2, DCAF13P2, DCLRE1A, DDIT4-AS1, DDX4,
DDX6P1, DEFA9P, DEFB4A, DEPDC1-AS2, DHRS7, DIO2, DISC1-IT1, DNAAF5, DNAH8, DNAJC12, DNM3-IT1, DNPH1, DPY19L1P1, DPY19L2P1, DPYD-IT1, DPYS, DRC7, DSG1, DSG2, DTHD1, DYNLT4, DZIP1L, ECRG4, ECSCR, EDNRA,
EEF1A2, EEF1B2P1, EEF1DP3, EEF1GP2, EHHADH, EIF4A1P13, EIF4BP8, EIF4HP2, EIF5AP3, EIF5AP4, ENPP7P4, ENSG00000167774.2:NDUFA7, ENSG00000198106.7:SNX29P2, ENSG00000238646.1:snoU13, ENSG00000238922.1:snoU13, ENSG00000238946.1:snoU13, ENSG00000252461.1:SNORA43, EPCAM, ERICH3, ERICH6, EXOC7P1, EYS, F5, FABP5P11, FAM153CP,
FAM157A, FAM163A, FAM186A, FAM226B, FAM66A, FAM95B1, FAUP2, FBXL19, FCER2, FCRL5, FHIP1A-DT, FLJ45079, FLOT1, FNDC9, FOXB1, FOXC1, FOXP2, FSCN2, FTH1P22, FUNDC2P4, FUT1, GAB2, GADL1, GALNT12, GALNT4,
GAPDHP22, GAPDHP28, GAPDHP33, GAPDHP67, GATA1, GATAD1, GBP6, GCNT2, GCSHP5, GDF15, GGT3P, GGTLC1, GGTLC2, GHc-210E9.2, GIMAP4, GJC3, GLS2, GLTPP1, GLUD1P6, GLULP3, GNAT2, GNPATP, GOLGA8DP, GPC4, GPR142,
GPR150, GPR160, GPR162, GPR61, GRIN2D, GRPEL2-AS1, GS1-115G20.2, GS1-21A4.2, GSTP1P1, GVINP2, GZMA, HAMP, HAUS1P2, HCK, HDAC11-AS1, HEPH, HERC2P8, HIC1, HLA-DPA3, HLA-DRB5, HLA-F-AS1, HLTF-AS1, HMGA1P2, HMGN1P36, HMGN1P5,
HMGN2P3, HMGN2P5, HNRNPA1P11, HNRNPA1P13, HNRNPA1P2, HNRNPA1P58, HNRNPA1P64, HNRNPA1P70, HNRNPA3P14, HOMER2P1, HORMAD2, HOXA-AS3, HOXA6, HOXB-AS3, HOXC10, HOXC9, HPCA, HRG, HRK, HSD17B2-AS1, HSF5, HSP90AB7P, HSPD1P7, HYDIN, IFITM4P,
IFNB1, IGDCC3, IGHM, IGHV3-49, IGHV3-52, IGHV3-64, IGHV3-74, IGHV4OR15-8, IGHV8-51-1, IGHVIII-11-1, IGLVIVOR22-1, IGSF6, IL10, IL17B, IL27RA, IL31RA, INAVA, IRAG1-AS1, IRAK1, IRF5, ITGA5, ITGB2, ITGB5-AS1, JHY, KB-1460A1.3,
KB-1639H6.2, KCNA2, KCNA6, KCNC4-DT, KCNH5, KCNK9, KCNMB3, KIF19, KLF1, KLF3P1, KLHDC7B, KLHL4, KLK1, KLRD1, KLRF1, KLRF2, KRT18P1, KRT2, KRT8P27, L3MBTL3, LAIR1, LAIR2, LAP3P1, LDHAL6B, LDLRAD4-AS2,
LINC00165, LINC00243, LINC00304, LINC00427, LINC00462, LINC00473, LINC00484, LINC00619, LINC00648, LINC00841, LINC00853, LINC00885, LINC01152, LINC01819, LINC02179, LINC02561, LINC02914, LINC02915, LINC02984, LINC03134, LMOD3, LNCTSI, LOC124900313, LOC124905068, LONRF2P2,
LRFN2, LRRC2, LRRC37A11P, LRRC37A16P, LRRC37A6P, LRRN3, LSM3P5, LYPLA1P3, MAGI2, MAMDC2-AS1, MANSC1, MAP7, MAPK6P4, MARCHF4, MARCKS, MAS1, MBD3L1, MC4R, MCEMP1, MCTP2, MED14P1, MEGF11, MGAT5B, MICAL2, MIPEPP1,
MIR1227, MIR194-2, MIR197, MIR19B2, MIR20B, MIR3164, MIR331, MIR342, MIR3619, MIR363, MIR3657, MIR3667, MIR3934, MIR3936, MIR450B, MIR4766, MIR4793, MIR5195, MIR613, MIR642A, MIRLET7G, MMP25, MMP28, MORF4L1P4, MPP2,
MPPED1, MRC1, MRS2P2, MSMB, MSR1, MTAPP2, MTMR9LP, MTND5P12, MTND5P15, MTRNR2L6, MTUS2, MUC4, MUC5B, MYEOV, MYL4, MYL6P3, NACA2, NANOS2, NAPSB, NCR2, NDUFA9P1, NDUFB8P2, NDUFC1, NECAB1, NECTIN4,
NEXN, NFAM1, NFE2, NLRC4, NLRP6, NME9, NMNAT1P1, NOP56P1, NPCDR1, NPM1P42, NPM1P45, NR1I3, NTHL1, NUTM2G, OCM, ODAD2, ODAD2P1, OGFRL1, ONECUT1, OR10K2, OR10R3P, OR10T2, OR2S1P, OR7E15P, OTOF,
OTP, P2RX5, P2RX6, P2RY6, PAICSP3, PCAT7, PCCA, PCDHB10, PCDHB15, PCDHB5, PCDHGA4, PCDHGA6, PCDHGB1, PCDHGB3, PDE11A, PDGFB, PDLIM2, PGAM1P11, PGAM1P4, PGBP, PGC, PGLYRP4, PHACTR3, PHKA1P1, PICSAR,
PIERCE2, PIK3CD-AS1, PIR, PIWIL3, PLA2G10, PLA2G1B, PLAAT5, PLCH1, PLXNA2, PMCH, PMCHL2, POGLUT2P1, POU4F3, PPIAP13, PPP1R42, PPRC1, PRDX3P2, PRICKLE1, PRKCZ, PRL, PROSER2, PRR33, PRSS42P, PRTG, PSMC1P10,
PSMD12P1, PSPC1-AS2, PTK6, PTP4A1P2, PTX4, RAB32, RAET1E, RAG1, RAMP1, RAP1GAP, RARG, RASGRF1, RASGRP4, RASSF5, RBMS2P1, RBMX2P3, RCSD1, RGN, RGS13, RGS18, RGS22, RHBG, RHOQP3, RIMBP3B, RIMS4,
RMRPP2, RN7SKP206, RN7SKP239, RN7SKP241, RN7SKP26, RN7SKP292, RN7SKP5, RN7SKP57, RN7SKP9, RN7SKP95, RN7SL144P, RN7SL629P, RN7SL663P, RNA5SP129, RNA5SP260, RNA5SP309, RNA5SP352, RNASE2, RND3, RNF222, RNF39, RNLS, RNU1-11P, RNU2-11P, RNU2-22P,
RNU4-24P, RNU4-50P, RNU6-1004P, RNU6-1054P, RNU6-1209P, RNU6-122P, RNU6-126P, RNU6-137P, RNU6-242P, RNU6-310P, RNU6-407P, RNU6-40P, RNU6-433P, RNU6-678P, RNU6-6P, RNU6-821P, RNU6ATAC27P, RNU7-125P, RNU7-37P, RNU7-45P, RNU7-81P, RP1-102E24.6, RP1-102K2.8, RP1-130H16.18, RP1-13D10.2,
RP1-145M24.1, RP1-146I3.1, RP1-153P14.5, RP1-153P14.8, RP1-15D23.2, RP1-172N19.4, RP1-305B16.3, RP1-32B1.4, RP1-45N11.1, RP1-66C13.3, RP1-90K10.4, RP11-102N12.3, RP11-104H15.10, RP11-1055B8.8, RP11-1060G2.2, RP11-1070N10.4, RP11-1079K10.4, RP11-1084E5.1, RP11-108K14.8, RP11-109E12.1, RP11-109E24.1, RP11-109P14.9, RP11-10J5.1, RP11-1114A5.6, RP11-112N19.2,
RP11-114H23.3, RP11-117L5.4, RP11-118F2.2, RP11-11D8.3, RP11-11M20.2, RP11-123J14.2, RP11-123N4.4, RP11-127I20.7, RP11-129B9.2, RP11-12A20.7, RP11-134K13.2, RP11-134N1.2, RP11-135A1.2, RP11-135J2.4, RP11-137N23.1, RP11-13A1.3, RP11-13P5.1, RP11-141J13.3, RP11-145M4.3, RP11-151M7.1, RP11-158I9.5, RP11-159F24.2, RP11-159F24.3, RP11-15F12.1, RP11-15J10.1,
RP11-16B13.1, RP11-171A24.3, RP11-173B14.4, RP11-177B4.1, RP11-17E13.2, RP11-180P8.5, RP11-181D18.4, RP11-182J1.1, RP11-184I16.3, RP11-187E13.1, RP11-190I17.2, RP11-191G24.1, RP11-192H23.7, RP11-192M23.1, RP11-196O16.1, RP11-197N18.7, RP11-197P3.4, RP11-204H9.2, RP11-204N11.1, RP11-206L10.8, RP11-20D14.6, RP11-212I21.4, RP11-214N15.5, RP11-227H15.7, RP11-230B22.1,
RP11-242P2.2, RP11-247I13.3, RP11-247L20.3, RP11-252E2.1, RP11-255A11.21, RP11-255B23.4, RP11-25I15.3, RP11-271K11.1, RP11-274J2.1, RP11-277P12.20, RP11-283G6.5, RP11-285F16.1, RP11-28F1.2, RP11-290C10.1, RP11-295P9.2, RP11-2E11.5, RP11-2E11.9, RP11-2I17.1, RP11-2J18.1, RP11-300J18.3, RP11-302M6.5, RP11-305L7.1, RP11-305M3.2, RP11-305O4.1, RP11-307C19.1,
RP11-310P5.1, RP11-316M1.3, RP11-318L16.6, RP11-330L19.2, RP11-336N8.3, RP11-337A23.5, RP11-337C18.8, RP11-339B21.8, RP11-349A8.3, RP11-351I24.3, RP11-353M9.1, RP11-353N4.2, RP11-353N4.4, RP11-353N4.6, RP11-358M11.3, RP11-359J14.3, RP11-359N11.1, RP11-359N11.2, RP11-360L9.8, RP11-375H19.2, RP11-379F12.3, RP11-382A18.2, RP11-382A20.7, RP11-382J12.1, RP11-384K6.4,
RP11-387D10.3, RP11-38G5.2, RP11-392E22.5, RP11-392O18.2, RP11-395L14.17, RP11-398A8.2, RP11-3D4.2, RP11-3D4.3, RP11-403I13.7, RP11-405L18.4, RP11-406H23.2, RP11-407N8.4, RP11-409I10.2, RP11-412B14.1, RP11-420K8.2, RP11-426C22.5, RP11-426L16.3, RP11-429P3.2, RP11-429P3.4, RP11-434D11.1, RP11-434I12.5, RP11-436G20.1, RP11-439E19.1, RP11-440G2.2, RP11-443I9.1,
RP11-445O3.3, RP11-44N11.2, RP11-44N12.4, RP11-451H23.3, RP11-451J24.1, RP11-452K12.3, RP11-454L1.2, RP11-455F5.3, RP11-457M11.2, RP11-462G8.3, RP11-463O9.1, RP11-469N6.2, RP11-469N6.3, RP11-470L19.2, RP11-472M19.2, RP11-474I16.8, RP11-477G18.1, RP11-478C1.7, RP11-478P10.1, RP11-480I12.2, RP11-480N24.4, RP11-488I20.5, RP11-493L12.4, RP11-497G19.3, RP11-497H16.7,
RP11-498D10.3, RP11-49O14.3, RP11-501J20.5, RP11-503E24.3, RP11-504P24.4, RP11-508N22.13, RP11-50D9.1, RP11-516C1.1, RP11-517I3.1, RP11-51F16.5, RP11-528G1.2, RP11-532L16.1, RP11-539E17.5, RP11-539L10.2, RP11-53B2.6, RP11-543B16.1, RP11-543C4.1, RP11-546B15.2, RP11-54O7.1, RP11-554D14.2, RP11-558O12.1, RP11-562A8.5, RP11-566K19.5, RP11-567M16.3, RP11-56G10.2,
RP11-571I18.4, RP11-572C21.1, RP11-575H3.1, RP11-57G10.1, RP11-611O2.5, RP11-613D13.4, RP11-613D13.5, RP11-613F22.6, RP11-61L14.6, RP11-629B11.4, RP11-62H7.2, RP11-632C17__A.1, RP11-632K21.3, RP11-632K21.6, RP11-633G11.1, RP11-63G10.3, RP11-640B6.1, RP11-642D21.1, RP11-645C24.4, RP11-64J19.1, RP11-650L12.2, RP11-654C22.2, RP11-666A1.4, RP11-666A8.7, RP11-667K14.5,
RP11-66H6.3, RP11-672L10.4, RP11-677I18.3, RP11-678G14.3, RP11-678G14.4, RP11-67A1.2, RP11-67L3.4, RP11-681L4.1, RP11-685G9.4, RP11-68I3.7, RP11-692C23.1, RP11-692C24.1, RP11-692C24.3, RP11-692M12.5, RP11-69L16.4, RP11-6I2.3, RP11-6N17.3, RP11-700J17.1, RP11-702B10.2, RP11-706O15.8, RP11-715J22.2, RP11-71J4.2, RP11-724N1.1, RP11-731I19.1, RP11-731K22.1,
RP11-741G21.1, RP11-744I24.2, RP11-747H7.3, RP11-74E24.2, RP11-753H16.3, RP11-75L1.1, RP11-767C4.1, RP11-768G7.1, RP11-76E12.1, RP11-76N22.2, RP11-779O18.3, RP11-780K2.1, RP11-791G16.4, RP11-792D21.2, RP11-797A18.3, RP11-797H7.1, RP11-7F17.1, RP11-804A23.2, RP11-805I24.1, RP11-809O17.1, RP11-812I20.2, RP11-81K13.1, RP11-829H16.3, RP11-834C11.6, RP11-844G16.1,
RP11-84H6.1, RP11-852E15.1, RP11-863P13.4, RP11-869B15.1, RP11-88I21.1, RP11-893F2.13, RP11-933H2.4, RP11-939C17.4, RP11-93L9.1, RP11-946L16.1, RP11-956J14.2, RP11-96C23.9, RP11-991C1.1, RP13-228J13.8, RP13-270P17.2, RP13-36G14.4, RP13-383K5.4, RP13-766D20.2, RP13-824C8.2, RP13-98N21.3, RP3-340N1.5, RP3-342P20.2, RP3-369A17.5, RP3-377H17.2, RP3-388E23.2,
RP3-393E18.1, RP3-412A9.15, RP3-418A9.3, RP3-426I6.5, RP3-430N8.10, RP3-453I5.2, RP3-461F17.1, RP3-477M7.5, RP3-486D24.1, RP4-536B24.3, RP4-536B24.4, RP4-597N16.1, RP4-644L1.2, RP4-676J13.2, RP4-680D5.9, RP4-704D23.1, RP4-742C19.12, RP4-782L23.1, RP5-1073O3.2, RP5-1077B9.5, RP5-1091N2.9, RP5-1100I6.1, RP5-1115A15.1, RP5-1119O21.2, RP5-1184F4.5,
RP5-836E8.1, RP5-942I16.1, RP6-206I17.1, RPA2P2, RPH3AL, RPIAP1, RPL12P41, RPL13AP2, RPL18AP7, RPL18AP8, RPL21P1, RPL21P127, RPL21P32, RPL21P7, RPL26P37, RPL30P1, RPL34P22, RPL34P26, RPL3P11, RPL5P28, RPL5P32, RPL6P21, RPL7L1P11, RPL9P8, RPS15AP36,
RPS17P2, RPS18P13, RPS27P29, RPS2P28, RPS3AP33, RPS4Y2, RPS5P3, RPS6KA4, RPSAP43, RTP3, RYR1, S100A5, SAR1AP1, SATL1, SCARNA3, SCUBE1, SDHCP2, SEPHS1P1, SERBP1P6, SERPINB5, SETP20, SETP8, SETP9, SH2D1A, SH2D7,
SH3TC1, SHISAL1, SHROOM2, SHROOM2P1, SIAH2-AS1, SIGLEC8, SKOR2, SLAMF7, SLAMF8, SLC25A21, SLC25A38P1, SLC27A6, SLC2A3, SLC2A9, SLC30A8, SLC32A1, SLC5A10, SLC7A6, SLC9C1, SLCO2A1, SLFN14, SMARCE1P1, SMCR2, SNORA49, SNORA74D,
SNORA80C, SNORD105B, SNORD116-19, SNORD116-27, SNORD116-6, SNORD3B-2, SNORD58, SNRPBP1, SPAG6, SPATA17, SPATA6L, SPESP1, SPIN2A, SPINK8, SRSF1P1, ST6GALNAC1, STAG3, STARD8, STK33, STXBP5L, STXBP6, STYXL2, SUCLA2P3, SUCLG2P2, SUCNR1,
SYT3, TACR1, TAFA5, TBC1D12, TBX1, TBX10, TCERG1L, TEAD2, TERLR1, TFF3, TFPI, TGFBRAP1, TGM5, TIMM8BP2, TJP3, TLE6, TLL1, TMC8, TMED10P1, TMED10P2, TMEM213, TMEM268, TMIE, TMPRSS2, TNFRSF1B,
TNFRSF25, TNFSF12, TNIP3, TOX2, TPTE2P1, TRARG1, TRAT1, TRAV12-3, TRAV13-2, TRAV18, TRAV20, TRAV25, TRAV26-2, TRAV38-2DV8, TRAV4, TRAV40, TRAV5, TRAV8-3, TRBV5-4, TRBV6-1, TREML2, TRIM17, TRPV3, TRPV5, TSEN15P1,
TTBK1, TTC38, TTYH1, TXNDC8, TXNRD3, TYROBP, U52111.14, UACA, UBE2Q1-AS1, UBXN10, UCP1, UGT3A1, UNC13D, UNC45B, UNC93B5, UQCRFS1-DT, UROC1, USH1C, VN2R1P, VPREB1, VTI1BP2, WDFY3, WDR64, WNK2, WNT2B,
XG, XKR3, XXbac-B33L19.4, XXbac-B33L19.6, XXbac-BPG249D20.9, XXbac-BPG55C20.7, YBX3P1, Z85986.1, Z95704.4, Z97053.1, ZBTB32, ZDHHC19, ZDHHC20P4, ZDHHC8BP, ZFR2, ZFX-AS1, ZFY-AS1, ZMYND12, ZNF157, ZNF295-AS1, ZNF30, ZNF462, ZNF577, ZNF608, ZNF683,
ZNF787, ZNF883, ZNF98, ZNG1F, ZPR1P1, ZRANB2-AS1, ZSWIM8-AS1

Targets reported both ways (1):
- Y_RNA

Experiment: lnrCXCR4 experiment 187
